diperodon
Homo sapiens, DSigDB

Evidence: expression signature from Connectivity Map microarrays

Down in HL60 cells (2):
- RPL37A (ribosomal protein L37a)
- RPL38 (ribosomal protein L38)

Up in HL60 cells (1):
- LINC00273 (long independently transcribed non-coding RNA 273)

Up in MCF7 cells (1):
- OASL (2'-5'-oligoadenylate synthetase like)

Up in PC3 cells (2):
- PGK1 (phosphoglycerate kinase 1)
- ZNF652 (zinc finger protein 652)
